Screen: ERAD-L genes in K-562
Species: Homo sapiens
Database: BioGRID ORCS
Description: the authors used an  INSIG-GFP tagged reporter to screen for genes whose loss caused an increase in GFP levels, indicating ERAD was disrupted
Cells: K-562 (Chronic Myeloid Leukemia Cell Line)
Setup: Timecourse, 20 Hours
Phenotype: protein/peptide accumulation
Library: Bassik Human CRISPR Knockout Library (CRISPRn, knockout, Cas9)
Format: Pool, phenotype screen
Genes scored: 20505
Analysis: CasTLE
Study: Leto DE (2019), PMID 30581143

Hits (710):
UBE2G2, KDSR, METTL16, SMG7, DOHH, BAP1, SOD1, SMG6, DHPS, FEN1, AMFR, TPI1, SCO2, HSD17B10, HSD17B12, NMNAT1, XRN2, ACLY, PPP4C, FAF2, XRN1, UBE2D3, SMG5, PPCDC, COASY,
ACACA, SMG1, RPP21, DDX5, FASN, WDR77, UPF2, CPSF4, REXO2, SCO1, BRD8, DIS3, THG1L, ENY2, MRPL13, UPF1, MRPS2, MRPL53, COA7, UROD, CTNNBL1, LAS1L, COX11, PAICS, MRPL57,
TELO2, TTI1, AIRIM, TSC2, ELAC2, XRCC3, NUBP2, HARS2, ATIC, ADSL, TARDBP, WDHD1, ARMC7, UBR4, SDHA, UPF3B, MRE11, FUBP1, CFAP20, EIF4ENIF1, MRGBP, RTCB, ZPR1, DNAJC2, FDX2,
COA5, TWNK, LIAS, EARS2, IPO11, MRPL15, TEN1, CIAO1, QRSL1, MRPL43, LONP1, SBDS, MRPS21, TUFM, GFM1, COX17, LIPT1, MRPS27, TSEN54, PARS2, PET117, MRPL37, SAMD4B, CTPS1, CPSF1,
TSC1, RAD51C, SETDB1, YARS2, MRPS34, MRPS12, MRPS25, MRPL4, FARS2, TTI2, WARS2, COQ2, AHCY, VARS2, RMI1, EMC2, COX10, DENR, CPSF6, FH, TOMM20, MRPL38, MAGOH, PTPMT1, ING3,
TUBD1, EED, PNPT1, ENO1, XRCC2, MRPL45, PFAS, SNRNP40, NUBP1, MRPS30, GAPDH, NDRG3, PPAN, MVD, FASTKD5, IPO13, HCCS, PTPA, INTS11, XPO1, RAD51L3-RFFL, MRPS24, EPC2, DYNLL1, TRNT1,
TAF1B, SS18L2, PPCS, PDSS1, RPL13, SSBP1, RAD51, CARS2, RAD51D, PGK1, MRPL51, TARS2, NUDCD1, MRPL42, DNAJC11, TEDC1, RAD50, PTCD3, TTC27, MCMBP, LSM3, RP11-603J24.9, RP11-108K14.8, OSGEP, MRPS7,
MRPL20, ATXN7L3, ANKRD49, WDR18, RP1-309K20.6, GTF3C5, COX15, MRPL39, MRPL36, CSTF1, UQCRC1, SARS2, RARS2, NDUFAB1, FAM50A, COQ4, MRPS16, AC026407.1, HSPA14, EIF5AL1, TECR, PUF60, WDR55, TOMM40, SRSF11,
MARS2, WDR83, NARS2, MRPL11, COX16, TRUB2, SUPV3L1, SLC16A1, MCTS1, MAD2L2, FPGS, TRMT10C, RPUSD4, PPIL4, NGLY1, CDK9, ATP5MF-PTCD1, MRPL17, INTS3, DR1, DDI2, RTRAF, MDN1, GNB1L, BCS1L,
MRPS15, SLC25A26, HACD2, GEMIN6, CCNQ, VEZT, KCTD5, AC144568.2, UBTF, KCMF1, ITPK1, EMC1, EIF5A, AASDHPPT, VCP, MRPL52, MRPL22, SLC25A19, NSMCE1, MRPS26, GUK1, DCPS, CYCS, CNOT9, NPLOC4,
CCND3, RUVBL2, PAXIP1, NDOR1, DHODH, POLR3C, PCID2, MRPL47, LSM10, DNLZ, SLC31A1, ALDOA, TRIAP1, LTO1, SNUPN, RPL36A-HNRNPH2, RP11-295P9.3, PGD, PCBP1, MRPL28, G3BP1, CMTR1, MAK16, LAGE3, BOD1L1,
MRPL54, STN1, THAP11, RBBP4, NHLRC2, MRPS6, HNRNPU, OR4F17, OIP5, DBR1, ZNHIT1, PRMT5, DPY30, TTC4, TAF2, SETD1A, TEFM, PRKDC, KPNB1, ISCU, GTPBP4, RPL22, PPIL2, MTG2, LIG1,
SGF29, WDR48, PYROXD1, PPIE, NRF1, KM-PA-2, CIAO2B, UFC1, SUZ12, SMC5, AC114546.1, TPT1, SDHB, NUDC, CS, TNPO1, SLC25A1, PRKRIP1, NPRL2, DDX42, ACTR1A, YEATS4, UBE3D, TBCB, TAF6,
RBM10, LA16C-431H6.6, HSCB, COA6, C9orf78, RCC1L, RSL1D1, MRPL16, ATL2, YTHDF2, WDR75, TRA2B, SMC6, LSM11, PRORP, HEATR3, DAZAP1, AARS2, MTHFD1, MRPS10, IGLV1-44, PTEN, TFB2M, MRPL23, COX7B,
TPRKB, NUDT21, METTL3, DPH3, TONSL, ELOB, RNASEH2A, PTPN1, PARG, NSMCE4A, MTERF4, RFK, PPP6C, NAA25, COX6C, DCP2, ATMIN, AMD1, AHCYL1, ABCB7, URB1, TRRAP, POLRMT, IPO7, ZNHIT3,
RPL34, MRPL44, GTF3C6, GCLC, FARSA, DDX49, CPSF3, AC104534.3, SOD2, PPP1R8, GATB, HEMK2, MRPS9, CABIN1, LUC7L3, UBE2M, TUBE1, MRPS23, GEMIN2, FNTB, CAD, TRIR, TSLIG1, PCGF1, MRPS18C,
MRPL41, IARS2, DPAGT1, WDR1, AFG2B, RARS1, MRPS18A, EIF4A3, DSCC1, PDHB, NSUN4, CKS1B, POLR1C, MRPS5, MRPS17, EMC3, UFSP2, TSEN34, NUDCD3, MRPS11, HIRA, GCSH, FECH, DPH6, CTC1,
XAB2, TRNAU1AP, KLF16, ISY1-RAB43, DHX9, BCCIP, ZCRB1, RPL18, PRAMEF5, NAA30, MRPL33, LETM1, CLASRP, METTL14, NAA35, RPL27, IGKV1-39, EDC4, MYLIP, EXOSC10, SLC7A5, GTPBP10, MRPS33, DNM1L, TIMM10,
DHX33, MRPS22, BPTF, AAMP, ZCCHC7, MRPL3, MTREX, RCL1, UBA6, MATR3, PPAT, NBPF10, BIRC6, POLG2, NF1, RBM18, ZCCHC14, REV3L, HNRNPK, TRMT5, WBP11, CDK6, NAA15, DAP3, EXOSC5,
MIPEP, PES1, MDH2, CHMP5, NPRL3, SPOP, FDXR, RPRD2, AC009060.1, CTCF, MRPL10, WDR74, COX5B, VCF2, RSL24D1, TIMM22, TSEN2, LSM1, METAP2, DNAAF10, RPS7, BUB3, LEO1, EXOSC7, MRPS28,
PABIR1, RPLP2, HUS1, LIPT2, SYMPK, MRPL27, GATC, RNASEH2B, PDHA1, CIAO3, NUCLEOLIN, DLD, IGKV3D-20, GTPBP8, SMARCA5, THRAP3, SSU72, NPEPPS, NEMF, XRCC6, NSMCE3, MTPAP, MAPK1, YJU2, SDHC,
MRPL18, THOC7, CDC37, DLST, PNKP, HSPD1, WDR12, KPNA2, MRPL35, ABCE1, IDH3A, WDR5, TOP3A, TAMM41, GTF2A2, SRPRB, IARS1, SDHAF2, NARS1, HSPE1, CPSF2, UBA2, PWP1, DMAC2, TBC1D3,
NOL10, COX4I1, UQCR10, TXNL4B, IGLV3-1, EMC6, BLTP2, RPS18, GADD45GIP1, DDX1, AL138847.1, AC008394.1, MECR, DHFR, URB2, TRIM37, BCLAF1, EFL1, ELP3, NDUFB10, RPS10, WDR33, UFL1, SARS1, TIMM9,
PRPF38B, COX14, CDC5L, TIMELESS, KTI12, FOXD4L5, RPL7A, NOC3L, IGLV3-19, INTS9, IGKV1-33, IBA57, GFER, SRSF10, RP11-1407O15.2, GTF3A, DDX28, EXOSC2, COX5A, CARM1, NOLC1, COX7C, AC004017.1, MEAF6, TIPRL,
PDSS2, SNRPA, DDX6, RRP1, AL445665.1, NDUFS5, STEEP1, ISCA1, MRPL21, ZNF738, MMS19, NBPF1, PAF1, ZRSR2, UQCRFS1, SENP3, SDHD, GPN2, 729574, CINP, USP5, MRPL2, PPA2, NLE1, DNAJA3,
RNASEH1, TIMM50, DDRGK1, CNOT1, MRPS14, RPL36, EP400, POLR3H, TAF3, MTF2, MMS22L, RPL11, CHERP, UQCRC2, NDUFS2, BAG6, FARSB, UBA5, MRPS35, COX19, TSFM, PITRM1, PLGLB2, SZT2, COX6B1,
NPAT, TP53RK, ARID1A, CUL2, METAP1, POLD3, CDK5RAP3, NFS1, ATP1A1, EEF2, RPL23, EZH2, HNRNPC, GNL3L, ARIH1, ERCC2, PPIL1, RAD9A, TAF12, OGDH, LCMT1, CCT5, TTC14, C1D, RAD21,
NSMCE2, KIN, WARS1, SESN2, RBM15, ZNF830, UBE2J1, XRCC5, CENPO, OGT, PGLS, NOL9, DPH5, ZNG1F, NPIPB3, NDUFS7, TTC1, RHOA, IMPDH2, NDUFS1, INSIG1, ATXN10, COA3, MCM3, BRCA1,
HNRNPA3, THOC1, NADK, RACK1, PTBP1, MAU2, NCAPD2, TBC1D3C, TXNL4A, GNE
